CCDC106
Homo sapiens, CM4AI KOLF21J CRISPRi Gene Perturbation Atlas, Harmonizome

Up-regulated genes (206):
HEY1, S100A5, GJB3, ALG10B, WDR97, PRDM1, POF1B, GJA5, NCKIPSD, ZBP1, TBX22, COX7A1, FGF17, VSIR, UBFD1, SIM2, SHC4, BRI3, KLF1, MAP3K7CL, PYGO2, PRM1, VSIG10, ST18, KCNE2,
GPR61, NPIPA9, CD69, GALM, TMT1A, CPA5, XIRP2, CPB1, GNG5, TMEM88, SLC22A25, TLR7, CMTM2, CD22, RAG2, GJA3, MAEL, CELA3B, GATAD2B, SNRPD1, PRSS55, LAMA3, RBM27, TMOD4, GUCA1C,
GAD1, ABHD6, GPX5, CLEC20A, CABP4, FAM90A24, HGS, COXFA4, CACNG2, GALNT14, ATP13A4, DNAAF8, NEU4, POLR3E, F7, BMP5, PAIP1, GDA, PRR22, GABRA4, ABI3, KLRK1, EVA1B, GIPC3, RAB40A,
SMAD3, ZMYND15, GOLGA8H, WFDC13, FNDC8, PGBDF, UPK1A, ADRM1, ZNF143, EZR, CLDN14, SLCO2B1, EFCAB3, VAV1, CCNA1, KRT17, PTGDS, HIGD2B, GSTT4, ASAH2, OR52N5, CCDC187, SEC22C, MDGA1, TRIM22,
GNRHR, RANBP3L, ABCA10, PTGER4, GALNT15, PAGE4, MTHFS, ZNF441, KLK7, PLGLB2, DDI2, LRRIQ3, CYLC1, GNRH2, AANAT, SLC26A9, DSG3, MS4A13, CD80, TSSK4, UPB1, IFITM2, HAPLN1, RMND5A, TNFSF15,
TP53INP2, NLRP3, MYCN, CSNK2A3, OPN4, TNIP3, IL4I1, LPO, HBE1, LCN10, NR1I3, NME8, CCNB3, C7, SLC9A3, DHH, FLRT3, TDRD6, CHAC2, ITGA8, XAF1, MPL, PCBP3, STX19, EGFLAM,
CGB2, OPTC, CCDC9B, TNFSF9, PRAM1, EMCN, ANO3, EDDM3A, CATIP, ALAS2, ERVV-2, MAGED4, PCGF6, GOLGA6D, FAXDC2, CRYAA, GREP1, TRAF3IP3, ACOT12, FOXP3, MRPL54, FER, VWA5B1, ZNF98, CXCR4,
SLC17A8, PPP2R2C, HOOK3, CDK11A, HTR3E, AKR1C3, FAM240C, H2AZ1, CST11, NRROS, KCNJ4, TLCD3A, CLDN5, SCN3B, C3, CPO, NLRP9, ACSL5, ADGRE3, GPR37L1, DNAI7, DACT3, CFAP206, MROH5, METTL22,
SDS, C17orf114, HOXD3, DNMT3L, DENND3, LRTM3
